Silenced gene: SLC16A1
Species: Homo sapiens
Database: CM4AI KOLF21J CRISPRi Gene Perturbation Atlas, Harmonizome

Up-regulated genes (223):
AADACL3, ABCA9, ABCG8, ACAD9, ACSM1, ADH1B, AGK, ALKBH4, ALPK2, ANKRD2, ANKRD30A, ANKRD55, ANO3, ANXA9, AQP7B, ARFGAP1, ARHGEF3, ARHGEF33, ARHGEF4, ASB5, ASTL, ATP1A4, AWAT1, BANF2, BHLHE40,
BMP2, BTNL9, C16orf54, C19orf67, C9orf57, CBY2, CCDC78, CCDC9B, CCN5, CCNA1, CD19, CD34, CER1, CES1, CFAP206, CFI, CHL1, CHRNA6, CLCF1, CLEC19A, CLEC6A, CPA2, CPA3, CPLX3, CRYGN,
CSAG3, CSK, CSTL1, CTXN2, CXorf65, CYBRD1, CYP27B1, CYP4F22, DAW1, DCK, DDTL, DENND2B, DGCR2, DIO1, EDAR, EMID1, ENTPD3, ERLIN1, ESPNL, FAM43B, FIGNL1, FKBP2, FNDC8, GABRD, GARIN6,
GATA4, GCNT3, GCOM1, GDPD3, GDPD4, GFAP, GIPC3, GJA3, GJA9, GLIPR1, GMFG, GNAT3, GPR149, H3-7, H4C15, HES2, HIRIP3, HLA-DQA1, HPCAL4, IL37, IRAG2, IRX1, ITGA10, KCNK1, KLF4,
KLK7, KLRK1, LANCL3, LAPTM5, LARS2, LBHD1, LCN12, LOC124904542, LOC124906010, LPAR5, LRCH4, LYPD8, MACO1, MAFF, MAGEA2B, MAMDC4, MAP2K7, MAP3K7CL, MCHR1, MCHR2, MDN1, MITF, MIXL1, MMD2, MPIG6B,
MS4A6E, MTX1, MYO7A, NECTIN4, NEURL3, NKAP, NPIPA7, NR6A1, NRN1, NXPE2, OAS3, OR14A16, OR51A7, OVOL3, PARVG, PAX7, PCDHA1, PCDHA2, PDE6C, PEBP4, PECAM1, PGC, PLEC, PLIN5, POTEF,
PRAM1, PRAP1, RAB27B, RAP1A, RASA4, RELN, RNASE6, RPL3L, RS1, SDR9C7, SERPINE3, SERPINH1, SH3TC2, SHC1, SHOX2, SKA1, SLC10A1, SLC10A4, SLC16A12, SLC22A9, SLC30A2, SLC39A9, SLC4A1, SLC9C2, SLCO4A1,
SMCP, SMIM40, SMLR1, SOST, SPANXB1, SPEM1, SRBD1, STEAP4, SULT2A1, SURF2, SV2B, SYCP2, SYMPK, TAF9B, TAS1R2, TBC1D26, TBC1D3L, TBL2, TFAP2A, TFDP1, THEM5, TMEM100, TMEM150B, TMEM82, TMIGD2,
TMPRSS3, TNFRSF6B, TPK1, TRIP12, TRPC7, TSG101, TSPAN1, TTBK1, TUBB1, TYR, UBN2, UBP1, UPK3BL2, XKR3, YIF1A, YIPF5, ZBTB3, ZCCHC17, ZNF260, ZNF575, ZNF615, ZNF652, ZNF843
